Organism: Homo sapiens
Source: Enrichr library LINCS L1000 Chem Pert
Set type: genes differentially expressed after treatment with a drug or compound
Resource: https://clue.io/

Up-regulated or higher (115):
- ABCD3 (ATP binding cassette subfamily D member 3)
- ABCG1 (ATP binding cassette subfamily G member 1)
- ADAMTS7 (ADAM metallopeptidase with thrombospondin type 1 motif 7)
- ADGRE5 (adhesion G protein-coupled receptor E5)
- AGO2 (argonaute RISC catalytic component 2)
- ALMS1 (ALMS1 centrosome and basal body associated protein)
- ANXA11 (annexin A11)
- ANXA2P2 (annexin A2 pseudogene 2)
- AP2S1 (adaptor related protein complex 2 subunit sigma 1)
- APOE (apolipoprotein E)
- APOOL (apolipoprotein O like)
- AQP1 (aquaporin 1 (Colton blood group))
- ARFIP1 (ARF interacting protein 1)
- ARHGAP35 (Rho GTPase activating protein 35)
- ARHGEF3 (Rho guanine nucleotide exchange factor 3)
- ARID1A (AT-rich interaction domain 1A)
- ARID5B (AT-rich interaction domain 5B)
- ARL6IP1 (ARL6 interacting reticulophagy regulator 1)
- ARSD (arylsulfatase D)
- ART1 (ADP-ribosyltransferase 1)
- ASPA (aspartoacylase)
- ATG3 (autophagy related 3)
- ATP11A (ATPase phospholipid transporting 11A)
- ATP1A1 (ATPase Na+/K+ transporting subunit alpha 1)
- ATP2C1 (ATPase secretory pathway Ca2+ transporting 1)
- ATP6V1C1 (ATPase H+ transporting V1 subunit C1)
- AURKA (aurora kinase A)
- BAIAP2 (BAR/IMD domain containing adaptor protein 2)
- BAMBI (BMP and activin membrane bound inhibitor)
- BAP1 (BRCA1 associated deubiquitinase 1)
- BIN2 (bridging integrator 2)
- BTBD2 (BTB domain containing 2)
- C11orf71 (chromosome 11 open reading frame 71)
- CARMIL1 (capping protein regulator and myosin 1 linker 1)
- CBX3 (chromobox 3)
- CCDC59 (coiled-coil domain containing 59)
- CD244 (CD244 molecule)
- CDC14B (cell division cycle 14B)
- CDC20 (cell division cycle 20)
- CDKN1C (cyclin dependent kinase inhibitor 1C)
- CDT1 (chromatin licensing and DNA replication factor 1)
- CELF3 (CUGBP Elav-like family member 3)
- CERS4 (ceramide synthase 4)
- CLDN7 (claudin 7)
- CLEC16A (C-type lectin domain containing 16A)
- CNOT6 (CCR4-NOT transcription complex subunit 6)
- COPZ2 (coat protein complex I subunit zeta 2)
- CYSLTR2 (cysteinyl leukotriene receptor 2)
- CYTH1 (cytohesin 1)
- DERA (deoxyribose-phosphate aldolase)
- DHRS12 (dehydrogenase/reductase 12)
- DHRS7 (dehydrogenase/reductase 7)
- DPM2 (dolichyl-phosphate mannosyltransferase subunit 2, regulatory)
- EAF2 (ELL associated factor 2)
- EIF4E (eukaryotic translation initiation factor 4E)
- EMC7 (ER membrane protein complex subunit 7)
- EN1 (engrailed homeobox 1)
- ERLIN1 (ER lipid raft associated 1)
- ESR1 (estrogen receptor 1)
- FAIM (Fas apoptotic inhibitory molecule)
- FBXL12 (F-box and leucine rich repeat protein 12)
- FFAR2 (free fatty acid receptor 2)
- FTH1P5 (ferritin heavy chain 1 pseudogene 5)
- FZD3 (frizzled class receptor 3)
- GAR1 (GAR1 ribonucleoprotein)
- GJB3 (gap junction protein beta 3)
- GK2 (glycerol kinase 2)
- GM2A (ganglioside GM2 activator)
- GTF2H2B (general transcription factor IIH subunit 2B (pseudogene))
- GUF1 (GTP binding elongation factor GUF1)
- GYPA (glycophorin A (MNS blood group))
- H3C11 (H3 clustered histone 11)
- HDGFL3 (HDGF like 3)
- HEMK1 (HemK methyltransferase 1, mitochondrial release factors N(5)-glutamine)
- HGD (homogentisate 1,2-dioxygenase)
- HLF (HLF transcription factor, PAR bZIP family member)
- HNF4G (hepatocyte nuclear factor 4 gamma)
- HNRNPA3 (heterogeneous nuclear ribonucleoprotein A3)
- HNRNPR (heterogeneous nuclear ribonucleoprotein R)
- IFT81 (intraflagellar transport 81)
- IGFBP1 (insulin like growth factor binding protein 1)
- IPO5 (importin 5)
- ITGA8 (integrin subunit alpha 8)
- ITPK1 (inositol-tetrakisphosphate 1-kinase)
- JUN (Jun proto-oncogene, AP-1 transcription factor subunit)
- KAT8 (lysine acetyltransferase 8)
- KIF5C (kinesin family member 5C)
- KIR3DL1 (killer cell immunoglobulin like receptor, three Ig domains and long cytoplasmic tail 1)
- KRT31 (keratin 31)
- LAMA2 (laminin subunit alpha 2)
- LOXL3 (lysyl oxidase like 3)
- MNAT1 (MNAT1 component of CDK activating kinase)
- MYOZ2 (myozenin 2)
- NABP1 (nucleic acid binding protein 1)
- NALF2 (NALCN channel auxiliary factor 2)
- NPTN (neuroplastin)
- NUP188 (nucleoporin 188)
- PDIA6 (protein disulfide isomerase family A member 6)
- PHKB (phosphorylase kinase regulatory subunit beta)
- PLPP1 (phospholipid phosphatase 1)
- POLR1C (RNA polymerase I and III subunit C)
- PPIL2 (peptidylprolyl isomerase like 2)
- PRCP (prolylcarboxypeptidase)
- RAP1GAP (RAP1 GTPase activating protein)
- SMYD3 (SET and MYND domain containing 3)
- SYK (spleen associated tyrosine kinase)
- SYTL2 (synaptotagmin like 2)
- TBXA2R (thromboxane A2 receptor)
- TMEM109 (transmembrane protein 109)
- TMEM97 (transmembrane protein 97)
- TRIM13 (tripartite motif containing 13)
- TRPM3 (transient receptor potential cation channel subfamily M member 3)
- UBE2C (ubiquitin conjugating enzyme E2 C)
- UBQLN2 (ubiquilin 2)
- ZNF768 (zinc finger protein 768)

Down-regulated or lower (59):
ACAD8 ADGRB2 ADRA1A AHNAK ALG12 AOAH ARAP2 ARL3 ATRAID B3GALT1 BAZ2A BBS4 BLNK BLOC1S1 BNC2 C2CD2 C2CD2L CDC5L CEND1 CHD3 CLTB CNOT4 CPNE6 CROCCP3 DAXX
DCAF8 DLD DNAH3 DRP2 DSP EGFR ELK4 ENPP4 FUT6 GIPR GPATCH3 HESX1 HLA-DRA HOXA11 HRH4 IFNA14 IL13RA1 ITGA2 LINC01565 LMO4 LRPAP1 MROH9 NCK1 NEU2 NGRN
NPHS1 NPHS2 OXCT1 PDE4DIP PLEKHM1 POU5F1P4 PUS7L SPDL1 UBE3C

Gene set: CPC006 SKLU1 6H-teniposide-1.25
